NR1I3 KO MOUSE GSE40120 CREEDSID GENE 3055 DOWN
Mus musculus (genes given as human orthologs), ChEA3 benchmark signatures

Content: genes that go down after a single transcription factor is knocked out, knocked down or overexpressed (GEO study)

Genes (253):
AADAC, ABCB10, ABCC2, ABCC3, ABCC6, ABHD4, ACSM1, ACY3, ADH4, ADHFE1, ADRA1B, ADSS1, AGL, AGXT, AHR, ALAS1, ALAS2, ALDH1A1, ALDH3A2, ALDH7A1, AMMECR1L, ANXA5, AOX1, ARHGEF10, ARL6IP1,
ARPP19, ARSA, ASPA, BCAR3, BCO2, BDH1, BPNT1, BST2, C6, CARMIL1, CBR1, CCN4, CCND1, CD5L, CDH1, CDK1, CDK18, CDS2, CELA1, CHAC2, CHN2, CNMD, CNOT8, COQ7, CPE,
CROT, CRP, CSRP3, CYP1A2, CYP26A1, CYP2G1P, DCT, DDC, DEPDC7, DIO1, DNAJC15, DRAM2, DUSP6, EGLN3, ELOVL2, ELOVL3, ENTPD5, EPHX1, ERCC3, ETHE1, FABP1, FABP2, FADS1, FBXO21, FDX1,
FHIT, FKBP9, FOLR2, FOXA1, G0S2, G6PC1, GABARAPL1, GADD45A, GADD45B, GAS1, GAS2, GCH1, GCLC, GDF15, GGCX, GINM1, GLYAT, GM2A, GNA14, GPCPD1, GPX4, GSTA1, GSTA2, GSTA4, GSTM1,
GSTM2, GSTM3, GSTM4, GSTT1, HACD1, HAUS1, HDHD2, HSD17B2, HSPA1B, HSPB1, HUNK, HYCC2, IKBKE, IL15RA, INMT, IRS1, KATNA1, KLHL5, LACTB, LACTB2, LARP1B, LECT2, LIFR, LIMS2, LIPA,
LPL, LRATD1, LSM10, LSM4, MAD1L1, MAL2, MEIG1, METTL23, METTL5, MLH1, MLXIPL, MOCOS, MRPL14, N4BP2L1, NAGLU, NCALD, NDRG1, NDUFS5, NEDD9, NFE2L2, NPR2, NQO2, NR0B2, NR1I3, NRBF2,
NREP, OMA1, ORM2, ORMDL3, OSGIN1, P2RX4, PAPSS2, PCTP, PEPD, PFN1, PFN2, PGAP2, PGPEP1, PHKB, PHLDA1, PICALM, PIK3C2A, PIP4P2, PLA2G12A, PLA2G6, PPARA, PPM1M, PPP1CC, PROM1, PRUNE1,
PSMG1, PTPRF, RAD51B, RAPGEF4, RARB, RDX, RFX5, RNF186, RPL22L1, SAMD4A, SAR1B, SCO2, SELENOF, SEPTIN9, SERPINA6, SERPINE2, SETD4, SGK2, SGPL1, SH3YL1, SIPA1L2, SLC13A2, SLC15A4, SLC22A1, SLC22A5,
SLC23A1, SLC23A2, SLC25A30, SLC25A37, SLC25A42, SLC26A1, SMAGP, SMDT1, SMPD2, SMPD3, SPARC, SPAST, SPP1, SPSB4, STBD1, STK25, STMN1, SUCNR1, SULT1C2, SYT1, TBCEL, TCEA3, TEFM, TGDS, TGFBR2,
THNSL2, TIMCC, TIMMDC1, TIPE1, TLCD4, TMEM184B, TMEM53, TMT1B, TMTC4, TNFAIP2, TOP1, TPMT, TPRKB, TRAPPC13, TRIB3, TRIP4, TSKU, TTC39B, TTK, TYROBP, UBE2C, UPP2, USP10, VNN1, WDTC1,
YBX3, ZMYND8, ZZZ3
